# PPARG KO MOUSE GSE24292 CREEDSID GENE 3012 DOWN

Organism: Mus musculus (genes given as human orthologs)
Source: ChEA3 benchmark signatures
Content: genes that go down after a single transcription factor is knocked out, knocked down or overexpressed (GEO study)

Genes (257):
PGD, AARS1, CMTM7, CSF1R, PSMB10, TNFRSF1B, PSME2, WARS1, CASP1, HCK, FAM120A, UBB, CSF2RB, LCP2, AOAH, PSME1, IFIT3, TAP2, HPCAL1, ASNS, PSMB9, NFKBIA, ICAM1, TMOD3, GBP2,
FGL2, ZNFX1, RPS11, PRDX5, ACP5, SAMHD1, SERPINB9, PTPN6, SGPL1, IFI35, IRF8, ARHGDIB, CEBPB, GBP3, LGALS9, EGR2, SF3B5, IL15RA, PABPC1, F7, TAGLN2, NPC1, MPEG1, STAT3, NECAP2,
ACO2, TCEA1, PSMA3, TAX1BP1, PTGES, JAK1, S100A8, IRF5, RNF10, SOD2, TSPO, HSPA5, KLF6, GPD2, TGFBI, TNFAIP2, SLC7A2, ACOD1, UQCRQ, ENG, CAPN1, COPB2, IRF1, SLC3A2, ATF4,
C12orf57, RSAD2, MYO1F, IRF7, IFIH1, TAP1, ACTB, RAN, LY75, FTH1, POLR2G, TUBA1B, TRIM21, CHCHD10, FPR2, NPC2, TAPBP, GORASP2, PSMA7, ITPK1, MT2A, CTSC, PLPP1, GTPBP2, RNF19B,
TWSG1, POMP, ARL6IP1, GHITM, PSAT1, HMOX1, CNN3, HADHB, SLC35B1, LGALS3BP, SEC23B, CTSH, NAMPT, APP, HSP90AB1, MSRB1, AGTRAP, ARF1, BLTP3A, PIM1, LY6E, KRTCAP2, PLAUR, MARCHF5, IGF2BP2,
IRGM, IFITM3, PSMA5, PNP, UBE2L6, LRRC59, CCL5, MERTK, PRDX6, DYNC1H1, SLC48A1, CTSZ, LDHA, PRDX1, IFIT2, PSMB8, PSMB3, ANXA4, CYBA, HCLS1, ACSL1, IGKJ1, MACF1, MMP14, CREG1,
NUPR1, B2M, GCLM, SIRPA, ABHD16A, CXCL9, MTHFS, CHD4, DCK, IL1A, NUP62, MAN2A1, ADGRE1, RARS1, SEPTIN9, PML, LIPA, MYL12B, CAPZB, CLEC4E, INPP5B, USP18, SOCS3, SOCS1, INHBA,
NFE2L1, ESYT1, STAT1, VAV1, CCL2, PSMC2, AKR1A1, IFIT1, SKAP2, SNX10, MNDA, ST3GAL5, AHCYL1, PSMA2, SNHG6, PROCR, GLIPR2, ERO1A, NOMO1, PSMA4, CD74, SLC11A1, UBA7, GGTA1P, SSR3,
DAXX, SLC31A1, LPL, HIF1A, SYNGR2, ALAS1, CYBB, LRRC8C, BCAP31, RALBP1, EIF3C, BTG1, GBP7, STX2, COX17, OGFR, NCF1, RRBP1, ANAPC5, CD302, F10, PSMD7, CST7, NFKB1, PTGR1,
RTF2, IL18BP, HSPA9, LMO4, PLEKHA1, PLA2G7, RASA4, PLIN2, ITGAL, LARP1, CLCN7, C3, GRINA, CPT1A, PLPP3, VASP, ABCC5, TRAFD1, CLIC4, UBR4, ENTPD1, CD52, HP, PTPN1, SHISA5,
RELA, DDIT3, IFI30, ATP1B3, RPS6KA4, EIF1, RALGDS
